Gene list: CDK5 knockdown 96h HA1E
Species: Homo sapiens
Database: Enrichr library L1000 Kinase and GPCR Perturbations
Set type: genes differentially expressed after knockdown, knockout, mutation or overexpression of the named gene
Resource: https://clue.io/

Up-regulated or higher (300):
PPFIA3, FLJ11292, CFAP46, AGFG2, POU6F1, DNAAF1, IKBKB, RABEP2, LOC646934, KLF15, ZNF76, TTLL5, ANKMY1, PPP1R37, ESRRA, CFAP74, GNAT2, FAM182B, ALKBH4, CDK20, ZKSCAN5, CTAGE9, HEYL, PRX, NPPA,
ZNF335, LAMB4, IGFALS, KXD1, EML3, RBMXL2, DLX6, EED, ZNF493, TKFC, AKIRIN2-AS1, EPM2A, GRTP1, SPDEF, LMF1, SPATA6L, SPTBN2, ARSD, SLC30A4, ANKRD26, RFX1, TRRAP, TACR1, PARP11, PHF24,
ACE, PARP3, SQOR, PRORP, ANGEL2, OPRL1, DNAH6, BMP8A, UNC45A, LSR, DMWD, FAN1, RAPGEFL1, KIF25-AS1, DMC1, VAC14, ST8SIA4, ZNF79, TMEM121, STXBP6, SLC2A4, CHRND, HAUS5, ZNF613, MUC1,
RRAGB, RARB, PIGL, OR7C1, SLC6A11, ERCC4, FGF22, MAGOH2P, IL23A, MR1, BCL9, PSG1, KBTBD4, RGS12, GNB5, SRC, DISC1, NR6A1, TRPC7, SLC6A5, VPS41, PRUNE1, NIPBL, IRF4, RORB,
SPTBN5, TMEM238L, MAP2K5, MELTF, TRAPPC9, MAPK8, FAM110D, IFNA6, WDR59, ZNF154, MMP14, CEBPA, ZNF235, BARX2, OGFR, MOS, GPER1, CARS1, OVOL2, PAX1, MPIG6B, SLC7A10, C5AR2, MED6, GPR135,
ABHD8, HERC3, AKAP5, PI4KB, MYOG, NSD3, DLGAP1, GTF3C1, ADAMTS3, PRPF31, MCF2, SLC35A3, RNF31, GPATCH4, PHF14, NCAM2, DNAJC4, LOC100128640, PSG7, RHPN1-AS1, STRADA, TGS1, FRAS1, CIC, PACSIN3,
MGC2752, IL17A, PIK3R4, NR3C2, PCNX2, TAAR2, ADAM20, PRELID3A, IFNA21, NAG18, CACNG5, BAIAP2L2, DAB1, CCDC134, GUCY1B2, NOX3, MAP3K6, ELAVL2, MTNR1B, ZNF274, SCAND2P, OCLM, MASP2, SLCO1A2, TCL6,
MKRN3, TBX10, CYLC1, UCP3, TMPRSS15, KRT33B, CEP250, PSD, ZNF318, IL33R, VWA7, SMAD6, TYMS, ZNF518A, ADAM10, BBS7, HCRT, PLEKHH3, DRD4, PCDHA5, BCL2L10, GDNF, PAK4, PTPN6, TTI1,
CDADC1, CDKL2, CEACAM6, LOC729164, DHRS12, KLHL20, ACRV1, EPN3, ZNF227, PMFBP1, IL3, DOCK6, KCNAB3, PDZD7, TBC1D29P, MLH3, S100A7, PCDH11Y, GNB1L, ETV2, XCR1, SOCS1, NOS1, WNT16, RLBP1,
AMACR, CIB2, HOXA2, LRFN3, GTF2B, PREX2, OR7C2, LOC647070, BTN2A2, GUCY1A2, C14orf93, ERBB3, SLC49A3, GBX1, PLCH1, SAA3P, MEGF8, TRPC3, USP14, AGTR2, BRF1, TBC1D22A, TACR2, CYB561, DNAH2,
GABARAPL3, TAF6L, FSTL4, FOXD3, BCAP29, KIT, RGS13, CHRNA10, STEAP1, PRKAR1B, PHAF1, ZBTB14, SACK1E, ATXN3, PRRG2, ZNF507, LOC100130331, FUT2, ADAM18, RBM48, GRM7, CCHCR1, EXTL3, OR7E24, PCDH1,
ADAM30, SDK2, CADM4, ZNF3, LAG3, NSUN7, LRCH3, PTAFR, UNC93A, SLCO5A1, AMN, MTRF1L, SPPL2B, GP5, N4BP3, EMSY, ASMT, GRAMD4, MKS1, ALG12, KCNA2, B9D2, GPR137, MAU2, TRBC2

Down-regulated or lower (300):
RECQL4, HNF1A, BAZ2A, EIF5A2, KCNK10, CANX, SMAD9, CTRC, NCKIPSD, PPIAL4A, SLC16A8, NTN3, SKA1, NR2F6, FAM76A, PNLIP, COA4, IGLV6-57, MYH4, IGSF9B, LRPPRC, EEF1A1, MAP7D3, FKBP4, MCFD2,
TTLL12, CACNA1B, ZZEF1, TIAL1, HIF1A, MATR3, ATAD5, SHMT1, SLC35E2A, IL3RA, DGCR8, NOP14-AS1, VPS54, ZBTB18, TONSL, DENND1A, EIF3G, TEDC2, KCNJ5, SLC5A12, PSPN, YY2, ARHGAP11A, MTHFR, DNAJC16,
MTOR, FUBP1, TNXB, S100A5, NECTIN1, PIK3CB, AK2, SNRNP200, OR3A3, MTMR3, YBX3, CTRL, TP53BP2, DNAJC3, AZGP1P1, BRD1, CYP2A7P1, FANCA, SNTB2, SYDE1, LHX5, CCL23, TMCO1, HSF2BP, GLP2R,
ACTL6B, VPS13D, CCN1, NGB, FOXL1, SIM1, FOXE3, RETREG2, SERPINA10, RPS6, KMT2D, PACS1, PPIA, CNBP, RGSL1, NACA, WSCD2, SZRD1, RAD51, POLR1F, ABCC8, RPS18, TAGLN, CBX8, HNRNPU,
ZBTB7C, CEBPE, VCPIP1, MED8, USP48, RGP1, RPL7A, TUB, TLX2, BRAP, ZNF639, CCT8, AUP1, DHFR, POLR2D, NPAS1, SIGLEC7, RBM34, BCS1L, CEND1, MRM1, NOCT, ZFX, SLC34A1, HIC2,
DIS3, LIM2, ZC3H7B, MAGEC2, PDE6G, RPS24, VSTM4, SVEP1, MRTFA, GPR37L1, SCLY, SLC66A1, CPA2, SLC6A2, SSTR4, MUC8, RNF40, PPP2R5A, AKAP6, MAPKAPK5-AS1, ACAD10, CHAT, CFAP70, PDCD1, ARR3,
ZP2, RPS3A, LZTR1, HERC4, HYAL3, PRRG3, GAGE1, HRH2, PTGER1, H3C7, SPACA1, LPAR4, CCN2, ERP44, FOXN2, ANAPC13, TMEM177, TGFBR1, CCDC85B, INE1, PDCD2, KRT37, MMP17, ARNT, APAF1,
KCNQ4, POLR3G, NDUFAF5, MSX2, AUNIP, PITX3, SLC4A1AP, SURF2, MRAS, C1orf50, LOC441601, CIZ1, STUB1, ASIC4, DPEP2, ASB13, XPO4, ANTXR1, GCN1, LILRA1, USP2, FRS3, RPS28, ZFY, FLJ11710,
RPS23, DUSP26, ZNF24, KRTAP5-9, POU3F4, CUZD1, FOXP3, PCDHGA9, RCAN3, GRM4, H2AP, NF2, H3C8, MAFK, EIF2B4, NOS1AP, MYLK3, TMEM209, LILRB5, GRIN2C, ZNF614, HK3, HRH3, HNRNPH3, USP22,
LOC100130741, ZNF221, RPL17, LMTK2, CDKN2A-AS1, TEX261, NCBP1, PHF2, ASPHD1, ZIC4, TOP3A, THOC5, DRG1, RPN1, WAPL, SMAD5-AS1, SLC12A4, RUNX1, H2BC15, PPP4R1, LOC100131532, KRT19P2, STAB2, CCDC186, RPLP0,
CARD9, ZCCHC4, ANAPC10, YTHDC1, RREB1, CREBBP, ATF6B, CD209, NCLN, RGS7, RUNX2, RUSC2, PNLIPRP1, P2RX3, DNASE1, TRBV10-2, EIF4EBP2, PRY, CBLB, SUPT20H, NXPH3, LHX6, ONECUT2, QPCTL, ARK2N,
PREPL, CSDC2, RPL7, CCDC82, CMKLR1, JRK, ULBP1, PYHIN1, NEU2, SNCG, HMX1, OTUD7B, HAUS3, AIF1, WDR4, CCZ1, LOC100129648, PTPN21, FUT5, CNTN6, DSCC1, INSRR, ATXN2L, POFUT2, APOE
